# Mozavaptan_HS-578T

Organism: Homo sapiens
Source: Harmonizome dataset Tahoe Therapeutics Tahoe 100M Perturbation Atlas
Set type: drug perturbation
Association: gene-drug perturbation associations by differential expression of gene following drug perturbation
Measurement: gene expression by RNA-seq

Mozavaptan perturbation in HS-578T cell line (Tahoe Therapeutics)

Increased expression (100):
- COL6A3 (collagen type VI alpha 3 chain)
- SERPINE1 (serpin family E member 1)
- FN1 (fibronectin 1)
- ENO1 (enolase 1)
- CXCL8 (C-X-C motif chemokine ligand 8)
- CD44 (CD44 molecule (IN blood group))
- MYH9 (myosin heavy chain 9)
- HSP90AB1 (heat shock protein 90 alpha family class B member 1)
- CALR (calreticulin)
- KLF7 (KLF transcription factor 7)
- ATP13A3 (ATPase 13A3)
- STAT1 (signal transducer and activator of transcription 1)
- ITGA2 (integrin subunit alpha 2)
- SMAD3 (SMAD family member 3)
- ITGB1 (integrin subunit beta 1)
- LOXL2 (lysyl oxidase like 2)
- HNRNPA2B1 (heterogeneous nuclear ribonucleoprotein A2/B1)
- PKM (pyruvate kinase M1/2)
- SPTBN1 (spectrin beta, non-erythrocytic 1)
- PLOD2 (procollagen-lysine,2-oxoglutarate 5-dioxygenase 2)
- ELL2 (elongation factor for RNA polymerase II 2)
- STC1 (stanniocalcin 1)
- CENPF (centromere protein F)
- MTSS1 (MTSS I-BAR domain containing 1)
- TOP2A (DNA topoisomerase II alpha)
- LAMC1 (laminin subunit gamma 1)
- LDHA (lactate dehydrogenase A)
- TFPI (tissue factor pathway inhibitor)
- ARRDC3 (arrestin domain containing 3)
- BHLHE40 (basic helix-loop-helix family member e40)
- PRELID2 (PRELI domain containing 2)
- ERRFI1 (ERBB receptor feedback inhibitor 1)
- FAT1 (FAT atypical cadherin 1)
- PPFIBP1 (PPFIB scaffold protein 1)
- DPYSL3 (dihydropyrimidinase like 3)
- VEGFA (vascular endothelial growth factor A)
- DST (dystonin)
- YWHAZ (tyrosine 3-monooxygenase/tryptophan 5-monooxygenase activation protein zeta)
- LTBP1 (latent transforming growth factor beta binding protein 1)
- APP (amyloid beta precursor protein)
- MICAL2 (microtubule associated monooxygenase, calponin and LIM domain containing 2)
- PARP14 (poly(ADP-ribose) polymerase family member 14)
- MSN (moesin)
- TNIP1 (TNFAIP3 interacting protein 1)
- INHBA (inhibin subunit beta A)
- ASPH (aspartate beta-hydroxylase)
- NAV2 (neuron navigator 2)
- POSTN (periostin)
- KDM7A (lysine demethylase 7A)
- SEPTIN9 (septin 9)
- VCAN (versican)
- HAS2 (hyaluronan synthase 2)
- TMSB4X (thymosin beta 4 X-linked)
- RPN1 (ribophorin I)
- MACF1 (microtubule actin crosslinking factor 1)
- TNFRSF10B (TNF receptor superfamily member 10b)
- ARHGAP29 (Rho GTPase activating protein 29)
- ANLN (anillin, actin binding protein)
- HSP90AA1 (heat shock protein 90 alpha family class A member 1)
- TRIO (trio Rho guanine nucleotide exchange factor)
- NFE2L1 (NFE2 like bZIP transcription factor 1)
- ACTR2 (actin related protein 2)
- MKI67 (marker of proliferation Ki-67)
- YEATS2 (YEATS domain containing 2)
- MAP4K4 (mitogen-activated protein kinase kinase kinase kinase 4)
- HIVEP2 (HIVEP zinc finger 2)
- HSPA8 (heat shock protein family A (Hsp70) member 8)
- SCARB2 (scavenger receptor class B member 2)
- NRIP1 (nuclear receptor interacting protein 1)
- VMP1 (vacuole membrane protein 1)
- ADM (adrenomedullin)
- DSPP (dentin sialophosphoprotein)
- ANO6 (anoctamin 6)
- EIF2AK2 (eukaryotic translation initiation factor 2 alpha kinase 2)
- ST3GAL1 (ST3 beta-galactoside alpha-2,3-sialyltransferase 1)
- WWTR1 (WW domain containing transcription regulator 1)
- FTH1 (ferritin heavy chain 1)
- CKAP5 (cytoskeleton associated protein 5)
- PLOD1 (procollagen-lysine,2-oxoglutarate 5-dioxygenase 1)
- RARB (retinoic acid receptor beta)
- F3 (coagulation factor III, tissue factor)
- ADAM9 (ADAM metallopeptidase domain 9)
- IGFBP7 (insulin like growth factor binding protein 7)
- SAMD9 (sterile alpha motif domain containing 9)
- CANX (calnexin)
- COL6A2 (collagen type VI alpha 2 chain)
- TPR (translocated promoter region, nuclear basket protein)
- RERE (arginine-glutamic acid dipeptide repeats)
- MAP1B (microtubule associated protein 1B)
- HNRNPA1 (heterogeneous nuclear ribonucleoprotein A1)
- KIAA1217 (KIAA1217)
- ROBO1 (roundabout guidance receptor 1)
- IFI6 (interferon alpha inducible protein 6)
- SMC4 (structural maintenance of chromosomes 4)
- ANTXR2 (ANTXR cell adhesion molecule 2)
- USP9X (ubiquitin specific peptidase 9 X-linked)
- MBOAT2 (membrane bound glycerophospholipid O-acyltransferase 2)
- ANKRD36 (ankyrin repeat domain 36)
- SPTAN1 (spectrin alpha, non-erythrocytic 1)
- TLN1 (talin 1)

Decreased expression (100):
- IGFBP3 (insulin like growth factor binding protein 3)
- NDRG1 (N-myc downstream regulated 1)
- HSPA5 (heat shock protein family A (Hsp70) member 5)
- COL1A1 (collagen type I alpha 1 chain)
- GAPDH (glyceraldehyde-3-phosphate dehydrogenase)
- VIM (vimentin)
- CADM1 (cell adhesion molecule 1)
- TMSB10 (thymosin beta 10)
- ACTG1 (actin gamma 1)
- IER3 (immediate early response 3)
- ZSWIM6 (zinc finger SWIM-type containing 6)
- CDH13 (cadherin 13)
- FTL (ferritin light chain)
- HSP90B1 (heat shock protein 90 beta family member 1)
- TMEM158 (transmembrane protein 158)
- COL5A1 (collagen type V alpha 1 chain)
- GNB1 (G protein subunit beta 1)
- NKAIN3 (sodium/potassium transporting ATPase interacting 3)
- RAB2A (RAB2A, member RAS oncogene family)
- MTDH (metadherin)
- RRBP1 (ribosome binding protein 1)
- TGFBI (transforming growth factor beta induced)
- FBN1 (fibrillin 1)
- GNAS (GNAS complex locus)
- RPS8 (ribosomal protein S8)
- PTMA (prothymosin alpha)
- COL1A2 (collagen type I alpha 2 chain)
- RAB1A (RAB1A, member RAS oncogene family)
- RAB7A (RAB7A, member RAS oncogene family)
- ADAMTS6 (ADAM metallopeptidase with thrombospondin type 1 motif 6)
- RPL35A (ribosomal protein L35a)
- RPL28 (ribosomal protein L28)
- IARS1 (isoleucyl-tRNA synthetase 1)
- QKI (QKI, KH domain containing RNA binding)
- COL6A1 (collagen type VI alpha 1 chain)
- PFKFB4 (6-phosphofructo-2-kinase/fructose-2,6-biphosphatase 4)
- COL7A1 (collagen type VII alpha 1 chain)
- FGFR1 (fibroblast growth factor receptor 1)
- RABGEF1 (RAB guanine nucleotide exchange factor 1)
- RPS6 (ribosomal protein S6)
- HLA-B (major histocompatibility complex, class I, B)
- MARCKS (myristoylated alanine rich protein kinase C substrate)
- EXT1 (exostosin glycosyltransferase 1)
- P4HB (prolyl 4-hydroxylase subunit beta)
- S100A9 (S100 calcium binding protein A9)
- SEC24D (SEC24 homolog D, COPII component)
- CLINT1 (clathrin interactor 1)
- SPOCK1 (SPARC (osteonectin), cwcv and kazal like domains proteoglycan 1)
- TSC22D2 (TSC22 domain family member 2)
- CAVIN1 (caveolae associated protein 1)
- RPL8 (ribosomal protein L8)
- P4HA2 (prolyl 4-hydroxylase subunit alpha 2)
- FKBP10 (FKBP prolyl isomerase 10)
- ANKHD1 (ankyrin repeat and KH domain containing 1)
- RHEB (Ras homolog, mTORC1 binding)
- LMNA (lamin A/C)
- TPT1 (tumor protein, translationally-controlled 1)
- TTC3 (tetratricopeptide repeat domain 3)
- ZFAND3 (zinc finger AN1-type containing 3)
- TRPS1 (transcriptional repressor GATA binding 1)
- ERO1A (endoplasmic reticulum oxidoreductase 1 alpha)
- TMEM263 (transmembrane protein 263)
- RPLP1 (ribosomal protein lateral stalk subunit P1)
- SQSTM1 (sequestosome 1)
- ABI3BP (ABI family member 3 binding protein)
- NEK10 (NIMA related kinase 10)
- WSB1 (WD repeat and SOCS box containing 1)
- RALY (RALY heterogeneous nuclear ribonucleoprotein)
- SLC25A37 (solute carrier family 25 member 37)
- EGR1 (early growth response 1)
- TFG (trafficking from ER to golgi regulator)
- ARFGAP3 (ARF GTPase activating protein 3)
- JARID2 (jumonji and AT-rich interaction domain containing 2)
- MKLN1 (muskelin 1)
- SLC24A3 (solute carrier family 24 member 3)
- ITPR1 (inositol 1,4,5-trisphosphate receptor type 1)
- RPL5 (ribosomal protein L5)
- RPS5 (ribosomal protein S5)
- THY1 (Thy-1 cell surface antigen)
- CDK13 (cyclin dependent kinase 13)
- TMEM165 (transmembrane protein 165)
- AGO3 (argonaute RISC catalytic component 3)
- AFF3 (ALF transcription elongation factor 3)
- ASAP1 (ArfGAP with SH3 domain, ankyrin repeat and PH domain 1)
- RPL30 (ribosomal protein L30)
- HM13 (histocompatibility minor 13)
- DYRK1A (dual specificity tyrosine phosphorylation regulated kinase 1A)
- RPS19 (ribosomal protein S19)
- GFPT1 (glutamine--fructose-6-phosphate transaminase 1)
- WASF2 (WASP family member 2)
- ARL4C (ARF like GTPase 4C)
- KDM4B (lysine demethylase 4B)
- KCTD9 (potassium channel tetramerization domain containing 9)
- LMAN1 (lectin, mannose binding 1)
- EEF1D (eukaryotic translation elongation factor 1 delta)
- SPDYA (speedy/RINGO cell cycle regulator family member A)
- RACK1 (receptor for activated C kinase 1)
- ARIH1 (ariadne RBR E3 ubiquitin protein ligase 1)
- CHCHD2 (coiled-coil-helix-coiled-coil-helix domain containing 2)
- LIMS1 (LIM zinc finger domain containing 1)
